GSE218060 1 V 0 DECITABINE HUMAN
Homo sapiens, Enrichr library RummaGEO DrugPerturbations 2025

Study: GSE218060
Set type: genes differentially expressed after treatment with a drug or compound
Resource: https://rummageo.com/

Up-regulated or higher (1082):
AACS, AAK1, ABAT, ABCG1, ACOX1, ACSL5, ACTBL2, ACTG2, ACVR2A, ADAM10, ADAM32, ADAMTS17, ADAR, ADD3, ADGRG5, ADHFE1, ADTRP, AFF2, AFF3, AGAP9, AHDC1, AHI1, AHNAK, AKAP8L, AKR1C1,
AKR1C2, ALOX5AP, ANAPC2, ANGPT1, ANKFN1, ANKRA2, ANKRD27, ANKRD44, ANKRD50, ANXA1, AP1S2, APOBEC2, APP, ARB2A, ARFGEF1, ARFIP1, ARHGAP26, ARHGAP31, ARHGAP5, ARHGEF10, ARHGEF7, ARK2C, ARL17B, ARL6IP5, ARLN,
ARMCX4, ARPP21, ARRDC3, ARRDC4, ARSJ, ARSK, ASS1, ATAD2B, ATE1, ATG12, ATOSA, ATP6V1G1, ATP6V1H, ATP9A, ATXN7, AUTS2, B4GALNT2, B4GALT5, BAG2, BAMBI, BASP1, BAZ2B, BBIP1, BBX, BCL6,
BCL7A, BEST3, BFSP2, BICRAL, BID, BIRC6, BIVM, BKGD, BMP10, BMPR2, BOLL, C12orf56, C18orf32, C19orf12, C2CD3, CA13, CA3, CACNA1D, CACUL1, CALM1, CAMK2D, CAPZA2, CARD6, CARD8, CASP8,
CCDC141, CCDC144A, CCDC146, CCDC171, CCDC32, CCDC50, CCDC69, CCDC71L, CCDC78, CCDC92, CCL22, CCNDBP1, CCNG2, CCNH, CCPG1, CCR1, CCSER1, CD200R1L, CD226, CD27, CD2AP, CD300E, CD52, CD63, CD79B,
CD93, CD96, CDC42, CDC42EP3, CDC42SE1, CDC50A, CDH4, CDH9, CDK18, CDKN2A, CEP170, CEP70, CERK, CERS3, CFAP107, CFAP251, CFAP298-TCP10L, CFHR3, CFHR4, CFLAR, CFP, CHD7, CHDH, CHRNA6, CHST11,
CHST12, CHST15, CHSY1, CILK1, CLDN5, CLEC17A, CLN5, CLOCK, CMTM6, CMTM7, CMTM8, CNDP2, COG5, COG6, COL11A1, COL5A2, COL5A3, COL6A6, COLEC11, COMMD7, COQ10B, CORIN, CORO1B, CORO2A, CPEB2,
CPNE4, CR1, CR2, CRB1, CRB2, CRBN, CREB1, CREB3L2, CREBRF, CRPPA, CRTAC1, CRYBG1, CSMD1, CSNK1A1, CSRP2, CTAG2, CTBP2, CTNND2, CTR9, CTTNBP2, CXorf38, CXXC5, CYLD, CYRIA, CYTIP,
CYTL1, DAB2IP, DACH1, DAPL1, DBN1, DCAF5, DCAF8, DDC, DDHD1, DDX60L, DEGS2, DENND11, DENND1B, DENND4C, DGKD, DHH, DIO2, DIP2C, DISC1, DNAAF3, DNAH10, DNAH2, DNAH8, DNAJC15, DNAL1,
DNMBP, DOCK10, DOK3, DPY19L1, DRC7, DSE, DST, DTX1, DUOX1, DZANK1, EBF1, ECPAS, EFCAB10, EFCAB14, EFHC1, EFHD2, EFNB2, EFR3A, EGLN1, ELAPOR2, ELAVL4, ELF2, ELF5, ELL2, ELOVL6,
EMB, EMC10, EMILIN2, EML4, EMP2, ENKUR, ENPP2, EOLA1, EOMES, EPAS1, EPC1, EPG5, EPHB6, EPM2AIP1, ERAP1, ERBIN, ERCC4, ERCC6, ERLEC1, ERLN, ERMN, ESR2, ETS1, ETS2, ETV6,
EVA1C, EXOC1, EXOC4, EXT1, F2RL2, FAM107B, FAM110B, FAM169A, FAM171A1, FAM184A, FAM217B, FAM3B, FAM53B, FAM91A1, FANCL, FARS2, FASN, FBXL13, FBXO30, FBXO9, FBXW7, FERMT2, FGF13, FGFR1OP2, FGR,
FHL2, FKBP10, FKBP14, FLII, FLRT2, FMN1, FNDC3B, FNIP2, FOSL2, FRAS1, FREM3, FRG2, FRMD4B, FRY, FRZB, FUCA2, FURIN, FYCO1, FZD5, GABBR2, GAD2, GADD45A, GALC, GALNT10, GALNT15,
GALNT2, GARRE1, GATA3, GATAD1, GBP5, GCSAML, GDAP1, GDF11, GDF6, GGACT, GJB2, GJB7, GLCCI1, GLI3, GLIPR2, GLIS3, GLRA3, GLRX, GLUL, GNAI1, GNPTAB, GOLGA8B, GOLGA8M, GOLGA8N, GOLGA8R,
GOLIM4, GPBP1, GPC6, GPR158, GPR171, GPR26, GPR65, GPR85, GRAMD2B, GRB10, GRIA3, GRIA4, GRIK1, GRK5, GSAP, GSDME, GSE1, GSK3B, GSTO2, H2AC6, H3-5, HAS2, HBP1, HCFC2, HDAC8,
HDAC9, HDGFL3, HECTD1, HECW2, HEPHL1, HEXIM1, HHIP, HMBS, HOPX, HOXA10, HOXA5, HOXA9, HOXB2, HOXB3, HSD17B4, ID2, IDNK, IER5, IFFO2, IFITM1, IFITM2, IFITM3, IFT20, IFT70A, IGF1,
IGFBP5, IGLL1, IKZF3, IL17RA, IL26, IL6ST, ING3, INPP4A, INPP4B, INSIG2, IP6K2, IQGAP2, IRAG1, IRAK1BP1, IRAK4, IRX5, ITCH, ITGA6, ITGB1, ITGB6, ITIH1, ITK, ITPR2, JAKMIP3, JAML,
JAZF1, JPH1, KAZN, KCNK12, KCNMB3, KCTD18, KDM4A, KDM4C, KDM5D, KDM7A, KDR, KIF3A, KIT, KLF12, KLF3, KLF4, KLF7, KLHL28, KLHL33, KLHL36, KLHL9, KLRB1, KMT2E, KMT5B, KNG1,
KPNA5, KRT1, KRT2, KRT72, KRT73, KRT77, LAMP5, LAMTOR3, LAX1, LEPROT, LGALS1, LHFPL2, LIFR, LIG4, LIMD1, LINS1, LIPC, LITAF, LOC102724023, LPAR1, LPAR6, LPIN1, LPP, LPXN, LRCH1,
LRP12, LRRC18, LRRC19, LSM11, LTF, LZTFL1, MAB21L1, MACF1, MAF, MALT1, MAML3, MAN1A1, MANEAL, MAP3K1, MAP4K5, MARCHF6, MARCHF9, MARCKS, MBD5, MCAM, MCEMP1, MCF2L2, MEAK7, MECOM, MED12L,
MED13, MEF2C, MERTK, MFSD1, MFSD8, MGAT4C, MGLL, MIB1, MICAL2, MIER3, MINDY1, MINDY3, MKNK2, MLIP, MMAB, MMP24, MOGAT1, MON2, MORN3, MSI2, MSR1, MSRB2, MTHFD2L, MTREX, MTSS1,
MTUS1, MTX3, MVB12B, MXD4, MXI1, MYCBP2, MYLIP, MYNN, MYO18B, MYO1F, MYO5A, N4BP2L2, NAGK, NAP1L5, NAV1, NCEH1, NCKAP1, NCOA1, NDFIP2, NECTIN1, NECTIN3, NECTIN4, NEGR1, NEIL1, NEK10,
NEK11, NEK7, NEXN, NF1, NFIA, NFIL3, NFKB1, NHLRC3, NINL, NKX2-1, NKX6-2, NLGN1, NLGN3, NLGN4X, NLK, NMNAT3, NMT2, NOG, NOTCH3, NPAS2, NPNT, NR3C2, NREP, NRG2, NRIP1,
NRN1, NRP1, NSG1, NSMF, NUAK1, NUDT19, OR10K1, OR10R2, OR13A1, OR14J1, OR1I1, OR4P4, OR56A1, OR5H14, OR8A1, OR9H1, ORAI3, ORC4, OSBPL1A, OSBPL2, OSBPL5, OSTM1, OTUD1, OVCH1, OXR1,
P2RX1, P2RY10, P2RY13, P2RY14, P2RY6, P3R3URF-PIK3R3, PAFAH2, PAG1, PALLD, PALMD, PARP8, PAX5, PBXIP1, PCBP3, PCCA, PCDH10, PCDH9, PCDHA10, PCDHGA1, PCDHGA10, PCDHGA12, PCDHGA5, PCDHGA6, PCDHGA7, PCDHGA8,
PCDHGB2, PCDHGB6, PCDHGB7, PCOLCE, PCYT1A, PDE3B, PDE4A, PDE4B, PDE4D, PDE8A, PDE9A, PDGFC, PDGFRL, PDLIM3, PEDS1, PELI2, PGAP1, PGF, PGM3, PHACTR2, PHKA1, PHLDA1, PHLDB2, PHLPP1, PHOX2A,
PHTF1, PIERCE2, PIGU, PIK3CA, PIK3R1, PINLYP, PJA2, PKHD1, PKMYT1, PKNOX2, PLAGL1, PLCB1, PLCB4, PLCG1, PLCL2, PLD5, PLEKHA5, PLEKHG1, PLEKHH3, PLEKHM1, PLGLB1, PLGLB2, PLK2, PLK5, PLPP3,
PLXDC1, PLXDC2, PMEPA1, PNISR, PNKD, PNRC1, POF1B, PON1, PON2, POU2AF1, POU3F2, PPARA, PPP1R13B, PPP1R9A, PPP3CA, PRDM1, PRKAA1, PRKAR1A, PRKAR2A, PRKCA, PRMT2, PRMT7, PRR23C, PRTG, PSD4,
PSG1, PTDSS1, PTGDR, PTGFR, PTGR3, PTGS1, PTPN12, PTPN14, PTPN20, PTPN3, PTPN4, PTPN7, PTPRC, PTPRD, PTPRE, PTPRF, PYGO1, QKI, QSOX1, RAB11FIP1, RAB14, RAB27A, RAB37, RAB8B, RAG1,
RAG2, RALB, RASAL1, RASAL2, RASSF4, RBM23, RBM43, RBM5, RBMS1, RBMX2, RCBTB2, RDX, REDIC1, REEP3, REEP5, RELCH, REV3L, RGL4, RGPD1, RGPD3, RGPD4, RGS6, RGS9BP, RHOBTB3, RHOH,
RHOQ, RIC8B, RICTOR, RIPOR1, RIPOR2, RNF11, RNF14, RNF145, RNF146, RORA, RORB, RORC, RPAP2, RPL10L, RPL22L1, RPS6KA2, RREB1, RRM2B, RSPH4A, RTN4RL1, RUBCNL, RYBP, S100A4, SAMD12, SAMD3,
SASH1, SATB1, SBSPON, SCART1, SCFD1, SCG2, SCHIP1, SCLY, SCN7A, SCRN1, SDC3, SEC14L2, SEC24D, SEC31A, SECISBP2L, SELENOK, SELENOT, SELL, SELPLG, SEMA3A, SEMA3C, SEPSECS, SERGEF, SERPINB9, SERTAD2,
SESN2, SESN3, SETD1B, SGCE, SH3BP2, SHANK1, SHB, SHOC2, SIRPA, SKI, SKOR1, SLA2, SLAMF1, SLC14A1, SLC16A6, SLC24A3, SLC25A16, SLC25A42, SLC25A53, SLC27A6, SLC2A1, SLC33A1, SLC35G2, SLC36A1, SLC39A10,
SLC40A1, SLC44A3, SLC44A5, SLC4A10, SLC4A7, SLC5A3, SLC6A20, SLC8A1, SLC9A9, SLCO1B1, SLCO6A1, SLFN12, SLFN12L, SLFN13, SLFN14, SLFN5, SLIT3, SLITRK2, SLITRK6, SMAD5, SMARCD3, SMARCE1, SMIM14, SMIM22, SMPD3,
SNAP23, SNX13, SNX14, SNX29, SOBP, SOCS2, SOCS5, SOCS6, SORL1, SOS2, SOSTDC1, SOX5, SP4, SPAG6, SPART, SPG11, SPG7, SPINK9, SPPL2A, SPRY4, SPTBN2, SPTY2D1, SQSTM1, SRD5A1, SRPK2,
SRPX2, SRSF8, SSBP2, ST3GAL1, ST3GAL5, ST6GALNAC1, ST8SIA2, STAM2, STARD13, STAT4, STAU2, STING1, STK17B, STK32B, STK38L, STXBP5, SUCNR1, SUPT20H, SUPT20HL2, SV2C, SVEP1, SWT1, SYCP2, SYNE1, SYNE3,
SYNGAP1, SYNRG, SYTL4, TAB2, TAF13, TAGAP, TANC1, TARS3, TASP1, TAX1BP1, TBC1D8, TBCD, TBK1, TCEA3, TCF7L2, TECPR2, TENM4, TES, TET2, TFCP2, TFCP2L1, TFDP2, TFEC, TFF3, TGFB2,
TGFBR1, TGFBR3, THAP6, THBS1, TIAM1, TIMP1, TIMP3, TK2, TKTL1, TLE1, TLR5, TMC6, TMEM120B, TMEM131L, TMEM161B, TMEM163, TMEM176A, TMEM260, TMEM39A, TMEM65, TMT1A, TMUB2, TMX4, TNFAIP3, TNFSF10,
TNIK, TPM4, TPMT, TPO, TPRG1, TRAF3IP2, TRAF5, TRAM1L1, TRAM2, TRAPPC9, TRAT1, TRIB2, TRIB3, TRIM14, TRIM2, TRIM71, TRIM72, TRIO, TRMT13, TRNT1, TRPM2, TSC1, TSC22D1, TSEN54, TSLIG3C,
TSPAN14, TSPYL1, TTC32, TTC39A, TTC39C, TTR, TUBA4A, TUBB2B, TXK, TXNIP, UBAP1L, UBE2F, UBE2H, UBE2Q2, UBE2W, UBL3, UBLCP1, UBR3, UBXN11, UCP1, UFM1, UGT2A1, UGT2B28, UGT8, ULK2,
UMODL1, UNC79, UROC1, USP46, USP53, USP7, USP8, USP9Y, UST, UTRN, UTY, UXS1, VANGL1, VAV3, VCAM1, VEZF1, VLDLR, VPS13C, VPS45, VSTM4, WASHC2C, WDFY1, WDR26, WDR55, WDR5B,
WDR73, WDR74, WIPF3, WNT5A, WT1, XDH, XPNPEP1, XXYLT1, XYLT1, YAF2, YPEL5, YWHAZ, ZBTB10, ZBTB38, ZC3H6, ZCCHC7, ZDHHC21, ZDHHC24, ZEB2, ZFP36L1, ZFP37, ZFX, ZFYVE16, ZIC2, ZMAT1,
ZMAT3, ZMYM2, ZMYND11, ZNF195, ZNF292, ZNF322, ZNF385D, ZNF395, ZNF397, ZNF423, ZNF429, ZNF503, ZNF506, ZNF521, ZNF546, ZNF555, ZNF585A, ZNF608, ZNF615, ZNF625, ZNF649, ZNF654, ZNF660, ZNF718, ZNF721,
ZNF780A, ZNF789, ZNF805, ZNF827, ZNF891, ZNRF1, ZP4

Down-regulated or lower (1719):
BNIP3, GLTP, CDCA3, GNL1, ROBO3, FAAP24, ADA2, LUC7L2, SLC16A1, VEGFA, EIF3F, MSH6, PGAM4, FAM111B, NUCKS1, SAE1, METTL21A, CKS2, SF3B6, HLA-B, CDC42BPA, STAG2, MAP3K20, UHRF1, NENF,
TSLIG3B, UBA52, HAUS1, TMSB15B, HIVEP2, CASP8AP2, MDFIC, RIOX2, ZNF593OS, METRN, CAPSL, DNPH1, TDRKH, NEMP1, ERLIN1, MCMBP, COLGALT1, PBDC1, RTRAF, ITSN1, RACK1, PGGHG, BAZ1B, CDHR2, SPNS2,
SNRPD2, SERBP1, TIPIN, CCNE1, SLC41A1, RAD51AP1, EPHX2, CNTRL, NEDD1, LTB4R2, HTATIP2, CCDC152, MZT1, CTNNBIP1, HMGB3, XK, CHCHD2, PPIA, R3HDM1, WAPL, SFXN4, POLR1F, NCOR2, GKAP1, NSA2,
CCNB2, BCL2A1, FXR1, SORD, SLC25A6, MAD2L1, USP14, OR3A1, CENPQ, MYO3A, MAP3K21, COX6B1, H1-0, ZNF681, ASAH1, DKC1, ANXA2R, UBQLN2, SNRPC, THRAP3, SLC20A1, BEND4, DDX1, NUP37, TSPAN2,
XRCC6, ATXN7L1, KIF20B, NDC80, ABI3, FTSJ3, SUCLG2, CBX6, RCCD1, LONRF1, NCAPH, KIF2A, RPS23, PLS1, CDK1, SLC25A5, NUF2, PTTG1, BEX5, YTHDF2, AMOT, RFX2, ROBO1, BEX2, SMC3,
CDK5RAP2, RPL26, ZFYVE28, GINS3, MCM5, CDCA4, RBBP7, FBXL16, IMPDH2, GBP1, PSMD11, BTN3A3, CTPS1, PM20D2, SLC7A1, PTBP3, CENPH, CTNNBL1, KIAA1143, GRB2, ABHD5, HAUS4, DDX18, JUN, RAN,
IL16, TMEM237, HIRIP3, UPF1, DHX9, MCM7, MOCS1, ATAD2, ASRGL1, CKS1B, HERC5, LRRC58, FGFR1, ZNF85, PLEKHA1, QSER1, MPHOSPH9, MAT1A, PELP1, NAA50, EIF3L, ASF1B, HMMR, APPL1, RPL23A,
CCDC112, SLC44A1, VEGFB, KIF18A, ENO1, NUSAP1, WIPI2, PLEKHG4, MRPL13, KIF11, C11orf21, LTA4H, BLMH, PARP2, NME2, PSME1, GNB3, KIF22, PRPF40A, PDK2, RPL17-C18orf32, DEK, DARS1, ERG, PRP4K,
FANCD2, MRPL51, CSRNP1, OGFOD1, RPS18, MED22, CCDC34, FAM111A, NKX3-1, TIFA, PAWR, SRSF2, HNRNPH1, UBE2A, QDPR, HMBOX1, FBXO4, CKAP2L, RGS10, MOCS2, HSPA5, DHCR24, RBM34, EIF2S3, RNF168,
RPL4, RBM14-RBM4, PDS5A, KIF20A, TOPORS, ARL10, TUBA1A, RPL36A, RPS26, PFAS, SAPCD2, SKAP1, DIAPH2, KRABD3, SPRY2, CENPO, GNB4, GRIP2, SALL2, MRPS21, RPS7, DCK, RBBP4, PPP1R12C, CSTF1,
ANKRD28, EIF1AX, LRRCC1, NEK2, RABEP1, SLC5A6, DENR, POLR2F, CENPU, PPP1R15A, DNAH6, ATRIP, GLB1L3, CISD2, CEP55, SNRNP27, HMGB1, EIF3A, NADK2, NOL9, ATG3, TBXAS1, ZGRF1, COX4I1, JADE2,
RBL1, MRPL47, CCDC47, RASEF, HNRNPDL, ABRAXAS1, TP53RK, OPTN, CAND1, ITM2A, POLK, CPSF6, METTL1, SEMA4A, SPAG5, C3orf52, NFATC2IP, C9orf78, FA2H, AP3M2, PXDN, UAP1, SYNCRIP, DDX39A, LSMEM2,
TREH, ZNF354A, C5orf63, SRGAP2C, GRK3, THOP1, AURKA, NOL11, TMEM135, CD300A, GTF2F2, FAM117B, FKBP3, H2AC21, LBR, ESPL1, DIAPH3, SH3GLB2, SLFN11, H1-2, PEX5L, TUBA1B, TTLL12, NIFK, GNB5,
UBE2T, TAF8, AGO2, MUSK, H2BC5, DNPEP, LIAT1, DCUN1D4, CASP2, NECAB1, BARD1, RETREG1, NCAPG, CDC5L, ZNF83, NOLC1, SPOUT1, E2F8, RAB34, CBR1, DNAJA1, SYPL1, FAM162A, EXOSC3, RPL35A,
ANO6, ASPH, CKAP5, KPNA3, TMEM69, GSTM1, TOP2A, TP53TG3F, RANBP1, CLNS1A, PLSCR3, ESCO2, ANKEF1, NOVA1, NEFL, PITPNM2, LGALS3BP, SMARCA2, IER2, POMP, MPP3, RFWD3, CT55, DPYSL2, JPT2,
MBOAT2, TPX2, PTP4A3, PPP1R3B, PAICS, RPL12, MASTL, YWHAE, IARS1, COX5A, MRPS9, SEPTIN11, EGR1, CLEC1B, BATF3, SOX11, USP1, LDLR, ARPC1B, EIF4A3, RNASE1, KDM4B, CENPK, DHFR, BAG5,
CPAP, UHRF2, NDE1, CHCHD7, NUDT21, RNF187, PITPNC1, CBX3, SAP30, PRPS2, CAMLG, RUMY3, CCNA2, RPL36AL, RPL19, DHTKD1, CCNF, MRPL18, CPVL, ACSL4, ZNF239, BCLAF1, KIF4A, INSIG1, RAD23B,
NAGPA, BTG3, UBE2S, EHHADH, FOS, NAB1, TRIP13, RPL32, CSTF2T, ATIC, CNN3, LIN54, SOD2, RPS15, RTN3, YWHAG, UBE2C, PPIF, MTHFD1, IRX1, TWNK, COIL, EZH2, BRCA2, NIP7,
FAM149A, FANCI, KIFC1, ANXA5, THRA, NRAS, CKAP2, ENY2, CTSG, MCM10, NCAPG2, HLA-DMA, TMEM132C, ZNF704, PA2G4, PEX6, KIAA0040, RBMX, EIF5, ACBD7, DTX4, IFI16, HSDL2, ASAH2B, NUP62CL,
ING3, ERAP2, SMKR1, PSMA4, USP18, FCGRT, PRPF31, RPSA2, SSR3, NRDC, EEF1E1, PGRMC2, RPS20, SIX6, SUMO1, BIRC5, CDH2, GUCY1A2, PLAC8, RPS27, DTL, HPRT1, TCEA1, RHNO1, NIPSNAP3B,
PUM3, MKRN3, RAB33B, CCT4, PRPF4, TXNRD1, PARPBP, PCDHB11, RIPK4, SKA3, STMN1, WDR43, IGSF9B, TXN2, RPS25, NDUFAF4, TPM3, OXCT1, HMGA1, TXNDC12, RPS6, RIGI, UFSP2, CENPE, MRPL11,
CENPI, RPL22, LSM6, GALNT12, ITGB3BP, PKMYT1, SLC46A3, DUSP2, EEF1B2, ACRV1, MMP1, HNRNPH3, MIMS2, RPAIN, SEMA4F, SMARCC1, ANO10, WRN, CTCF, TPD52, TMEM18, SET, HNRNPR, TSR1, PSRC1,
SLAIN1, PAQR4, IGBP1, SGO1, NOP56, LSM4, ALG6, PTER, FZD2, MAGOHB, VPS72, MRPL35, APOOL, SRSF10, BICD1, PKP4, HSP90AA1, CDADC1, C8orf82, MAP9, TOMM20, IL7R, CMSS1, H2AC11, TIMM8A,
TMCO6, IDH2, SRSF3, RAI1, MTF2, CFH, HECA, RESF1, SCN2A, ACAD8, H2AZ2, RNF182, PSMD2, UCHL5, RAD21, ATP11C, PSMD12, RBFOX2, WASF1, H2AC4, ARL4A, TCOF1, OXA1L, FOSB, HMGN2,
KPNA2, NUDT17, ERICH1, GMNN, SHISA5, LMAN1, PSMG1, CENPF, CUL4A, ATP5MJ, INIP, TCHH, DNAJC9, TEX30, KBTBD2, PPT1, RPL3, RPA3, UBA2, HNRNPC, MYADM, GRPEL1, TMEM14A, RAD18, TPGS2,
RELT, ZNF354C, NONO, PRDX5, EBNA1BP2, STEAP1B, DSCC1, SUZ12, MSMO1, ITGA1, MTAP, SNRNP25, PHB2, EIF2S1, FUBP1, NFKBIA, TRIM44, H4C15, DPH5, EIF2S2, TTLL4, DROSHA, RALGPS2, SRSF7, STK39,
BRCC3, AHCY, SPCS2, HERC2, CD40LG, DNLZ, RHOU, SOD1, CCND2, ZDHHC23, ADA, CNIH4, SORT1, UBE2L6, DPAGT1, ZNF257, ETF1, ANAPC1, SNU13, ACSL3, MAD2L2, USP51, RUVBL1, ATAD5, ITFG2,
SLCO4A1, CEP152, TOPBP1, KNSTRN, ICE2, CENPV, TAF12, ATP6V0A4, TEX10, IVNS1ABP, SYT12, DPF3, CACYBP, PLSCR1, SSB, BRI3BP, FHIT, RBM26, YBX1, VKORC1, CCDC127, LMNB1, SF3B2, TUSC1, PPAN-P2RY11,
ANP32B, STT3B, TRIP6, RBM25, HMGN5, BSCL2, GAS2, RPS28, E2F1, TXLNG, PSMA6, ZNF582, GAPDH, UBAP2, ACP6, TUBA1C, PIGX, RFTN1, C2orf69, GPN3, ACO1, VDAC1, BIRC3, ADSS2, TEDC1,
TCAF1, PPP1R1C, CD59, WBP4, HNRNPA0, NFE2L2, MRTO4, ASXL3, CENPA, CRISPLD1, YWHAQ, C9orf40, RRAS2, NFATC1, MELTF, EIF2B3, NUP107, ST6GALNAC6, PIMREG, PCNA, ZNF695, RNF212, RPL28, SSBP1, ZNF680,
NDRG4, MMS22L, SYNM, GUCY1A1, NME1, NDUFA10, RASSF6, PI4K2A, EIPR1, TMEM238, HACD4, ZNF286A, EEF2KMT, FBXO11, SLC4A5, KLHL23, ANKRD36C, PARVG, PBRM1, DNAJC19, RPL15, LIMS1, RPS5, CFAP68, LRFN1,
ZNF581, NUP205, PRKG2, RPS24, CDK2AP2, RRP1B, SLC9B2, CIP2A, TMEM98, CDK2, LRPPRC, CNOT9, BMAL1, MCM6, MBNL3, RPS9, GART, CCT6A, SACS, SRGAP2, MTCH1, GTF2E2, NSUN5, SAC3D1, ZNF730,
MAPK1IP1L, PIM3, SLBP, PLAAT4, LDHA, ENO2, SNTB2, RPS4Y1, ACVR2B, TAF9, PPM1E, AIDA, FARSB, CBX2, NDUFAF2, PISD, HSP90AB1, ESD, ENOSF1, SNRPF, ARHGAP11A, NSMCE1, C18orf54, BNIP3L, MIS18BP1,
NAT10, OGN, ACAA2, RAD51, NUCB2, HNRNPA2B1, H1-3, AK6, PECAM1, TK1, CCNI, UBE2V2, PTEN, DDX56, CENPW, RPS19, AURKB, DSN1, UBE2J1, RPL9, WDR41, NDC1, MEST, CYP2U1, C8orf88,
CYP1B1, TMEM97, DTYMK, SREBF2, GCA, WEE1, RPS4X, CPSF3, OR10Z1, GPR160, SOX12, NUP155, ZNF273, KNL1, RPLP1, RPL26L1, CEP112, MRPS30, CISD1, TRIM32, NDN, IL32, MTHFD2, JPT1, GPANK1,
KIF23, RPL21, ALMS1, POLD3, TUBB4B, EEF1D, TAF1D, STRBP, JUND, FASTKD1, B9D2, SLC15A4, NDUFB11, POLA1, ATP10D, GTPBP8, SCAMP2, SSRP1, APBB2, RCC1, ANXA2, AKAP12, MESD, RFC3, SLC38A2,
VCAN, CLSPN, FAM186A, ACOD1, SUFU, ACO2, DNMT1, RPL36, EEF1G, CYFIP2, KIAA1549L, DYNLT2B, HLTF, RBM17, RPUSD2, TMTC2, BRD8, CYP51A1, SND1, PDE4DIP, ARMCX1, ACADM, FCMR, FSD1L, RPL5,
NUP85, PRXL2A, EME1, MRPS27, PDRG1, GRSF1, NAP1L1, NAXE, DCAF7, NPAT, TCP1, XRCC2, MRE11, RAB40C, EXO1, SPDL1, SNX5, KNOP1, MSL2, GCSAM, FRMD4A, IRS1, GJB6, NDUFS5, COX5B,
KHSRP, ADNP2, PSMD7, ATP5PO, ATP5F1C, CIMIP2A, RAD54B, SRI, PRR11, FANCG, GLYATL1, FABP5, NACA, TIGAR, RUMY4, ATG101, REG4, DNA2, TIMCC, UBE2L3, LRATD2, TENM1, CFDP1, ANKRD36, NPR2,
GMPS, SLC25A37, RPLP2, ARHGEF6, SEH1L, HSPE1, XRCC5, CCP110, PSMB9, PPM1G, PTBP1, NSD3, WDR76, AKR1B1, SRGAP2B, SERTAD3, HSPD1, PSMA8, U2AF1, CDIP1, ZDHHC7, RPL13A, ANKRD33B, CCND3, ZNF525,
RPS3, TCERG1, IL27RA, ZNF888, SLC25A38, NUDCD2, NPPC, PRDM16, TIMM13, DLGAP5, CTNNAL1, UGT3A2, CBX5, MCM3, TICRR, STK11IP, PDZK1IP1, MUTYH, SMC4, PI4K2B, ATP5MC3, RPS14, TPI1, NEO1, MNX1,
IRX3, TRAP1, RPS15A, FOXN2, DYRK3, DNAJB4, SPIDR, CDKN3, CANX, NMRAL1, PDHA1, SRPK1, ID1, RAB7B, TCF7, TMEM184A, NAP1L3, PPP2R1B, CALM2, RPN2, SEPHS1, FLT3, CHEK1, ESYT1, HILPDA,
SGO2, UBR7, CAMKK2, TFAM, INA, PARP14, STT3A, AFAP1L2, ISCA1, SMYD3, PDIK1L, PLK4, DEPDC1B, DBF4, UTP3, BUB1, CDT1, EIF3H, SRD5A3, MLH1, VDAC2, KIAA0408, SNRPD3, EIF3J, RPL31,
HDGF, RBFA, KMT2A, RSL1D1, TOMM5, TSFM, LY75-CD302, EIF2AK2, LETM1, SMN2, CANT1, MMD, RNPS1, DCTPP1, SLC19A1, CHD1L, PMCH, NLN, GPR63, INVS, MFSD2A, C1QBP, ZNF736, DUSP16, SCD,
PTMA, NUDT3, CLIP3, VPS35, NDUFAF8, RPL6, CDC20, ZNF714, VDAC3, SBNO1, CDC25B, EXPH5, SAYSD1, CEBPZ, E2F3, EEIG1, CPNE2, SVIP, FADS2, APEX1, SFPQ, GEMIN4, RNASEH1, HSD17B12, SLC22A5,
MTRES1, CA8, KCNK17, CD109, DNAJB6, SLC39A4, CEP57, TCEAL9, NUDT11, NDUFA6, INCENP, RCOR1, EFTUD2, GET1, RRM1, IRF2BP2, ABRACL, USP37, NDUFAB1, SLC17A9, ASPM, ARID5B, VWDE, KIF2C, RIBC2,
MIS18A, CCDC134, KIF14, STK25, CXADR, COPS2, ZNF138, ATP5PD, AKAP1, CENPL, SMCHD1, C14orf39, RGS4, MCUB, POLD2, ANP32E, QARS1, RMI2, PTPMT1, GTSF1, FMO1, SACK1D, RAB13, PVR, SPC25,
ERP29, SORBS2, ZC3H4, EFNA1, DUT, PPP1R15B, LAPTM5, CBFB, VIM, EPCAM, HPS4, CCT5, POU2F1, FDFT1, CDCA7L, CREG1, BOLA3, EIF2AK1, SLC6A15, HSPA9, SUPT16H, HAUS8, RPRD1A, CYSTM1, LRRC75A,
ACVR1C, ZNF830, CCNB1, PRIM1, RPL11, MYO1D, TIMELESS, RAD51C, G3BP1, CCDC18, RTKN2, DSG2, MRPL15, MACROH2A1, TTLL10, GINS4, TFDP1, CHCHD4, STMP1, RPL8, GUCY1B1, YEATS4, UBXN6, ATP1B3, MRPL32,
MRPL17, TGFB1, EI24, ULBP1, TMPO, CRK, NUP88, CDC25A, TPT1, GTF2A2, S100A10, ERN2, NCBP3, STX7, HACD3, IDI1, RPSA, SNORC, CTDSPL, UQCRC2, MALSU1, CEP78, PRR13, RANGAP1, OTUD4,
MIS12, BLOC1S6, CALR, RNASEH2B, TMEM106B, FAM110C, ANXA11, GGH, ARL6IP1, TNFRSF10A, ZDHHC3, H2AZ1, ECT2, WDR12, RPL7, ZNF420, PSMD1, NT5C3B, TUFM, CSTF2, ZFP36L2, TKT, TTF2, SCML2, RFC5,
GEN1, SLC4A3, STIL, KPNB1, BRD7, TNFAIP2, USP44, FKBP4, FOXK2, EIF3E, ABCE1, BCL11A, LY6E, NASP, PTGES3, PPA1, NOSTRIN, GLO1, IFT25, BRCA1, RPS17, MTHFD1L, CBX1, CHAF1A, PRPF38B,
HNRNPA1, AMIGO2, RPLP0, RMI1, CDK2AP1, FAM216A, FBXO45, COASY, GTF3C4, AGPAT5, NCOA7, PPP1CC, TMEM87B, ZNG1B, CSTB, MRPS5, SMIM29, DAZAP1, RPL38, NUP93, CPNE5, CLPTM1L, NXT1, RPS13, MND1,
RPAP3, NIPSNAP3A, CNIH1, SLC36A4, CDCA8, CSNK1E, ID3, F11R, CCDC15, ZNF367, RPS8, MTR, EEF2, DNAJC5, ATP2B1, CPA4, ARL4D, ZDBF2, TRMU, PTPDC1, SNRPA1, BRIP1, COX8A, DNAAF9, PYCARD,
TIMM21, CYCS, SUV39H2, CYB5A, EXOSC9, RPL35, BCOR, NPM1, MFNG, SKA2, PLEKHO1, FAR1, PRC1, DYNLL2, HELLS, FANCB, PAXIP1, TBC1D5, TUSC3, NUFIP1, RCN1, TUBB, SASS6, EPOP, ANP32A,
SLC35F2, MSH2, NMI, POLE3, ZC3H8, CLEC2D, FEN1, HNRNPM, GGA2, ZFP90, TTK, BLM, SEL1L3, LDLRAD4, UBE2R2, HNRNPD, ATP13A3, ZRANB1, ALKBH3, RPL7A, CELF1, MAFG, TBCA, SPTSSA, RAB4A,
MDN1, SLC25A15, ENPP4, XYLB, RPL14, RPL29, RPS2, POLDIP3, RTL8C, PITPNB, VIL1, KIF15, LDHB, CDCA2, INTS10, KPNA6, LRRC59, LSM8, ZNF618, H2BC4, NPC2, BUB1B, OBI1, PELO, HDX,
STOML2, IPO7, CCNB1IP1, PHF19, BRIX1, TANC2, SDCBP, ITPRIPL1, UQCRB, STAU1, RPL10A, PYHIN1, ANXA4, SLC35G1, RTL6, CCNK, ATRNL1, L2HGDH, KIF7, SENP1, LARS2, ST13, GNPDA1, OSBPL11, ZWILCH,
CSKMT, CFAP97, TM7SF3, BMPR1A, RUMY1, EZR, ITGA2, HYI, ABCC5, RPS21, GFPT1, CDC6, CAPRIN1, MGST3, CCDC6, SLC3A2, TLN2, MCUR1, PABPC1, ALDH1A2, POTEF, CIPC, EED, SRSF1, RBBP8,
SRRM1, MDH2, SDHA, ZNF724, ANLN, ABCD3, ERI1, LSM5, ARMH1, MELK, ATP5F1B, HMGCR, HEMGN, KIAA1217, SWAP70, MYBL1, PEBP1, DNTTIP2, CFAP73, HJURP, HMGCS1, PBK, NCAPD2, DSTN, STAT5A,
PCLAF, RDH11, KIRREL1, KLF10, KATNBL1, MCM4, JADE1, ERCC6L, PABPC4, PRPF6, REV1, GCSH, BRD3, SNCA, SCO1, VRK1, SMARCA1, PRDX1, GINS1, FBXO5, EIF3G, HEBP1, KIF18B, SMIM15, PRKDC,
UXT, SHCBP1, SEM1, SPTLC2, KARS1, FIP1L1, NCAPD3, TMX1, RPL34, REXO2, SPA17, HAUS6, FUS, NUP133, PCDH10, HMGB2, GTPBP4, IPO5, SLF1, SNRNP48, POC1A, RRAD, NUDC, ILF3, SLC9A7,
RPL23, CAPN9, ACTL6A, ZWINT, SMC1A, TTF1, CDC42BPB, NOP58, MKI67, GRN, MIX23, NOAZFP, NOM1, SMC6, SNRPB, PSMD14, ATP1A4, GTSE1, FGFR3, ORC6, WDHD1, ABCF1, RTL8B, NETO2, DEPDC1,
SARNP, METAP2, MX1, TLE4, TENT4B, LYAR, PEPD, C21orf58, FAT1, SHLD2, NDUFS4, BEX3, IRF1, PSMB2, NOA1, RPL37, CAMK4, IFI27L2, FIGNL1, CTTNBP2NL, BDH1, EIF4EBP2, SQLE, RPS27A, CLCC1,
EMC8, NOL7, UBE2V1, MFHAS1, DHX15, SMC5, TULP4, SAAL1, NOC3L, UBE2D2, ZNF395, DDI2, ZBTB44, GPR37, MAFB, CDKN2B, TMEM268, GMDS, ARV1, METTL5, RNASEH2A, RNF144A, IER5L, VSIG10L2, RPL37A,
GDNF, MYBL2, EEPD1, PPM1B, ADAM9, SUMO2, GRWD1, PREX1, SLC38A1, HGSNAT, PLXNA1, PCOLCE2, UCHL1, DHDDS, ZFAND1, PRR15, RPL39L, CSE1L, THOC7, TCEAL5, GGCT, CX3CR1, PXMP2, MCM8, LDHD,
PDE12, KCNG3, STARD7, EIF4B, CSNK2B, BMPR1B, SELENOI, SLC25A33, USP32, FBL, PLAAT5, RRM2, LRRC28, LRIF1, EBPL, SH3PXD2A, SEC14L3, ICOS, NCR3LG1, RPL41, NTMT1, TRA2B, PRKAA2, ATP23, ZNF106,
SERTAD1, FIRRM, CTSH, NRF1, STARD4, RASSF2, HERPUD1, NEK1, ABCA5, TMEM161A, PFDN2, MRPL14, SLC7A5, MTRFR, TARDBP, PIGL, INTS7, RPL18A, NDST3, E2F7, UTP18, ZNF223, SNRPE, CCT8, ZIK1,
SIRPG, PARD3, SMURF2, SEC14L1, RAPGEF5, CD38, TFAP2C, NUP62, NHEJ1, YWHAB, LGALS8, MPC2, MRPL34, RTN4, NDUFS6, IPPK, CYSLTR2, CD1D, CCT2
